Organism: Homo sapiens
Source: Harmonizome dataset LINCS L1000 CMAP CRISPR Knockout Consensus Signatures
Set type: gene perturbation
Association: gene-gene associations by differential expression of gene A following perturbation of gene B
Measurement: gene expression by L1000 assay

Increased expression (247):
GNAS, NNMT, TCN1, CA2, LYZ, ASPN, CEMIP, NUSAP1, XIC, DNAJC15, INHBA, DNAJB6, PDZK1IP1, MT1E, NPTX2, TFF1, SERPINF1, CCNB1, GRB7, SSR4, DNAJC12, CD200, F2RL1, DLK1, SLC25A13,
SULT1C2, ID3, LSM5, ISG15, KRT18, CCNA2, TIMP3, NVL, THBS2, BAX, NOX4, CXCL14, CFB, CNIH4, ADIRF, PRDX2, MMP11, GTF3A, TGFBI, IL32, TIMP1, EMP2, MT1HL1, SLC6A8, NAT1,
MGP, TXNDC9, FOLR1, TIMM9, CDC42, MT1G, LGR5, PRUNE2, ORMDL2, REG1A, ALDH1A1, FBXO21, ACD, SLC38A1, CHI3L1, RPA3, WT1, DHRS2, ICAM2, ZW10, BGN, CRISP3, SLC3A1, UBR7, CDH13,
MSLN, SKIC8, HPRT1, LGALS4, EMX2, TSPAN12, NOSIP, CHFR, HMGCS1, RXYLT1, QPCT, F5, CASP4, KIAA0040, CALB1, TM4SF1, COMP, VDAC1, MT1F, HIRA, PPP2R3C, TMEM176A, VNN1, UFD1, MCTS1,
UTP14A, AOC1, S100A8, RGS2, ENPEP, HSPA6, AEBP1, CLDN10, DHDDS, MT1H, TUBB2A, LGALS1, ASNS, MSMO1, ATP5F1E, ALG5, DMAC2L, CHGB, SPINK4, HOXC6, POLR1D, REEP5, TMSB15A, RELB, SDF2L1,
RAB4A, AP1S1, ROBO1, MRPL57, EEF1A2, CD320, PTPRK, COG2, CPB2, GALNT6, ALDOB, MPG, SPRY4, SAMD4A, BBOX1, SLCO3A1, ZNF395, CDH2, SH3BGRL3, GPRC5A, PLS3, CD99, TESC, S100A7, ARG2,
CYP4B1, RGS16, TNNT1, ATF3, LPAR6, PI3, TAGLN, ADGRF5, TBC1D4, MRPL40, ACAN, ACAT2, PFDN4, MT1M, MAL, GPX7, SEZ6L2, MT1X, CHAC1, MYRF, FCN1, S100A10, TRIB3, ST3GAL6, FILIP1L,
TMEM204, HTRA1, SLC2A1, C4BPA, VAMP8, HSPA2, BCAT1, BEX3, IFI6, ATP2B2, MT2A, ST6GAL1, SFTPD, FDPS, AMIGO2, COL10A1, SP110, RGS10, PDGFC, SERPING1, ZBTB16, MUC2, SPR, EFCAB11, ID1,
IFIT1, SLC1A1, SYBU, PDZK1, CLDN5, IDI1, C19orf53, MZT2A, STK10, YTHDF1, PSME1, GGH, PWP1, PTK2, EFNA1, LRRN3, SLC39A8, METTL5, RHOBTB1, RWDD1, DLST, ERVMER34-1, MARCHF3, PSMA6, PPP1R16B,
IFITM3, NRCAM, ODC1, SQLE, UCP2, ANPEP, SNRPG, HMGCS2, KRT81, ARMCX1, HOXC10, ARID4A, GSDMB, SC5D, CCL20, NR1H4, COLEC11, NECTIN3, DEFA4, COL11A1, DEFA5, DKK3

Decreased expression (218):
DAPK1, SPRED2, S100P, SRC, PCNA, RPS4Y1, GJA1, LCP1, SFTPC, ACKR3, COL5A2, SFRP1, IGFBP6, PBX1, EFEMP1, SIRT3, MARCKS, FBLN1, AKR1B10, LTF, ADM, NTRK2, PLOD2, BST2, BASP1,
CCP110, SERPINB3, BEX1, MMP12, PMP22, SELENOP, POSTN, PLPP3, PFKFB3, MACF1, LPAR1, MAP4K4, OLFM4, HAT1, TACSTD2, CDH1, MTCL1, CES1, CDKN1B, PLBD1, PDZRN3, ATP2A2, WSB1, CYP1B1, REEP1,
JCHAIN, APOD, MYBPC1, SCPEP1, COL1A2, SERPINB2, GPM6B, CCL18, KANK1, FGFR3, HPGD, DSP, DST, CD9, KRT19, SIK1, S100A12, SFRP4, APOBEC3B, DMD, ATP1A2, TTN, SEPTIN10, KYNU, SMYD3,
NFIB, SPARCL1, AGR2, NOTCH2, GBP1, BTBD3, MAP7, EIF1AY, CAPN3, KRT13, GABRP, KRT17, TFPI, ADAM28, ADH1B, GNAQ, NID2, MYOF, LY6D, NCOA1, COL4A5, PDGFRL, ANK2, MALL, CLIC3,
GOLM1, TACC1, TYMS, SERPINB4, ALDH1A3, NTS, ANO1, KRT15, ABCA8, GALNT7, TPD52L1, ZNF518A, CXCL13, SPTBN1, FN1, CRIM1, EHBP1, MXI1, FMO1, PNISR, SFTPB, IGFBP4, CTSZ, PLCB4, AKR1C3,
SPRR3, CHSY1, TNPO1, SEMA6A, ENPP2, ADAM10, FABP4, UPK1B, KLF4, CLCN3, GAS1, PRKAR2B, COBL, HBD, GSTP1, KDM5D, CFLAR, FSTL1, MEIS2, LAMB3, PLAGL1, GREB1, DMXL2, WWTR1, ADCY2,
FXYD3, HNMT, CREB3L1, CAPRIN1, PPIC, CELSR2, TXNIP, GSAP, WEE1, SPRR1B, MUC5AC, MYB, ARHGEF12, RTN3, RBM47, GSTM3, ZEB2, SFTPA2, KRT16, KRT23, EPCAM, TGIF1, TNFAIP2, NOVA1, ATP1B3,
ERLIN2, COL15A1, BHLHE41, MOXD1, WNT5A, TNFAIP6, STT3A, FZD7, PHACTR2, ELANE, PRTN3, PPP3CB, LIMCH1, DMPK, PLAAT4, AKR1C2, SLC4A4, PIK3CB, ZBTB38, TPD52, MBIP, INSL4, COL5A1, CHKB, AHCYL1,
PEG3, ZFAND5, SLC7A7, PSMD10, PCNX4, MNAT1, MLPH, SLC16A1, LGALS3BP, ME2, ACSF2, LTBP1, NPR3, CCDC68, OPHN1, BLTP1, CCL13, PLAAT3

Gene set: GALK2
galactokinase 2. This gene encodes a highly efficient N-acetylgalactosamine (GalNAc) kinase, which has galactokinase activity when galactose is present at high concentrations. Alternatively spliced transcript variants encoding different isoforms have been found for this gene. [provided by RefSeq, Jan 2014] (NCBI Entrez Gene Database, 2585)
Link: https://ncbi.nlm.nih.gov/gene/2585
